CRCGN016_MCF10A.TP53.M_24H:K20
Homo sapiens, Harmonizome dataset Carcinogenome Chemical Perturbation Carcinogenicity Signatures

cresol 33.23 um perturbation at 24 h in MCF10A.TP53.M (Carcinogenome)

Set type: small molecule perturbation
Association: gene-small molecule perturbation associations by differential expression of gene following small molecule perturbation
Measurement: gene expression by L1000 assay

Increased expression (40):
- SNAP25 (synaptosome associated protein 25)
- DYRK3 (dual specificity tyrosine phosphorylation regulated kinase 3)
- SPAG4 (sperm associated antigen 4)
- SLC37A4 (solute carrier family 37 member 4)
- MAMLD1 (mastermind like domain containing 1)
- STAP2 (signal transducing adaptor family member 2)
- PDLIM1 (PDZ and LIM domain 1)
- PRKCH (protein kinase C eta)
- TIAM1 (TIAM Rac1 associated GEF 1)
- DUSP11 (dual specificity phosphatase 11)
- PFKL (phosphofructokinase, liver type)
- WIF1 (Wnt inhibitory factor 1)
- PKIG (cAMP-dependent protein kinase inhibitor gamma)
- GNAI1 (G protein subunit alpha i1)
- PTTG1IP (PTTG1 interacting protein)
- MATN2 (matrilin 2)
- BIRC2 (baculoviral IAP repeat containing 2)
- PRB4 (proline rich protein BstNI subfamily 4)
- TP53RK (TP53 regulating kinase)
- SLC41A3 (solute carrier family 41 member 3)
- RXYLT1 (ribitol xylosyltransferase 1)
- TIMM17B (translocase of inner mitochondrial membrane 17B)
- PPCS (phosphopantothenoylcysteine synthetase)
- FZD7 (frizzled class receptor 7)
- RBBP7 (RB binding protein 7, chromatin remodeling factor)
- PSMD7 (proteasome 26S subunit, non-ATPase 7)
- BLM (BLM RecQ like helicase)
- DHRS2 (dehydrogenase/reductase 2)
- PRB2 (proline rich protein BstNI subfamily 2)
- EIF4EBP1 (eukaryotic translation initiation factor 4E binding protein 1)
- ICOS (inducible T cell costimulator)
- ZBTB24 (zinc finger and BTB domain containing 24)
- VTA1 (vesicle trafficking 1)
- UNC119 (unc-119 lipid binding chaperone)
- TLCD3A (TLC domain containing 3A)
- MACROH2A2 (macroH2A.2 histone)
- NSG2 (neuronal vesicle trafficking associated 2)
- SLC2A9 (solute carrier family 2 member 9)
- EGLN1 (egl-9 family hypoxia inducible factor 1)
- EEF1B2 (eukaryotic translation elongation factor 1 beta 2)

Decreased expression (28):
SGK1, CDC25B, PARP2, PLOD3, MRPS2, KIF20A, MSMO1, ADH5, PAEP, SCYL3, TRIB3, STK25, METTL17, GDF15, G3BP1, TFAP2C, FABP4, CORO1A, METTL3, ANAPC2, DENND4B, RPS6KA2, ALDH3B2, KITLG, ADAR,
RNF31, TEP1, TLN1
